Regulation of LDL uptake in HuH-7, lipoprotein-depleted culture conditions
Homo sapiens, BioGRID ORCS

KO of genes with significant negative score cause decreased LDL accumulation, KO of genes with a significant positive score cause increased LDL accumulation in LDL depleted culture conditions

Cells: HuH-7 (Hepatoma Cell Line)
Setup: Timecourse, 14 Days, lipoprotein-depleted culture conditions
Phenotype: protein/peptide accumulation
Library: CRISPRn targeted library (Ginsburg, 2021) (CRISPRn, knockout, Cas9)
Format: Pool, phenotype screen
Genes scored: 1752
Analysis: MaGeCK
Hit criterion: Score.2 (FDR) < 0.05 OR Score.4 (FDR) < 0.05
Study: Emmer BT (2021), PMID 33513160

Hits (122):
- LDLR (low density lipoprotein receptor): MAGeCK neg score 1.13e-31
- SCAP (SREBF chaperone): MAGeCK neg score 7.91e-20
- MBTPS1 (membrane bound transcription factor peptidase, site 1): MAGeCK neg score 1.02e-13
- CDIPT (CDP-diacylglycerol--inositol 3-phosphatidyltransferase): MAGeCK neg score 6.66e-13
- CHD7 (chromodomain helicase DNA binding protein 7): MAGeCK neg score 1.14e-12
- HNF4A (hepatocyte nuclear factor 4 alpha): MAGeCK neg score 2.16e-11
- VMA22 (vacuolar ATPase assembly factor VMA22): MAGeCK neg score 3.88e-11
- PRMT1 (protein arginine methyltransferase 1): MAGeCK neg score 1.59e-10
- MIR6886 (microRNA 6886): MAGeCK neg score 2.03e-10
- ELOF1 (elongation factor 1): MAGeCK neg score 2.96e-10
- STK11 (serine/threonine kinase 11): MAGeCK neg score 3.88e-10
- FNDC3B (fibronectin type III domain containing 3B): MAGeCK neg score 4.4e-10
- USP22 (ubiquitin specific peptidase 22): MAGeCK neg score 4.79e-10
- TAF2 (TATA-box binding protein associated factor 2): MAGeCK neg score 7.46e-10
- ATP11A (ATPase phospholipid transporting 11A): MAGeCK neg score 9.6e-10
- WDR18 (WD repeat domain 18): MAGeCK neg score 3.02e-09
- TAF8 (TATA-box binding protein associated factor 8): MAGeCK neg score 6.14e-09
- ALG2 (ALG2 alpha-1,3/1,6-mannosyltransferase): MAGeCK neg score 8.45e-09
- PIK3C3 (phosphatidylinositol 3-kinase catalytic subunit type 3): MAGeCK neg score 1.23e-08
- AP2M1 (adaptor related protein complex 2 subunit mu 1): MAGeCK neg score 2.13e-08
- INTS1 (integrator complex subunit 1): MAGeCK neg score 2.69e-08
- DCPS (decapping enzyme, scavenger): MAGeCK neg score 2.74e-08
- PROX1 (prospero homeobox 1): MAGeCK neg score 4.65e-08
- CCDC22 (CCC complex scaffolding subunit CCDC22): MAGeCK neg score 6.16e-08
- CSNK1A1 (casein kinase 1 alpha 1): MAGeCK neg score 1.11e-07
- MBTPS2 (membrane bound transcription factor peptidase, site 2): MAGeCK neg score 1.48e-07
- AXIN1 (axin 1): MAGeCK neg score 1.98e-07
- EXOC8 (exocyst complex component 8): MAGeCK neg score 1.99e-07
- GMPPB (GDP-mannose pyrophosphorylase B): MAGeCK neg score 2.44e-07
- SETDB1 (SET domain bifurcated histone lysine methyltransferase 1): MAGeCK neg score 2.55e-07
- RABIF (RAB interacting factor): MAGeCK neg score 3.24e-07
- GDI2 (GDP dissociation inhibitor 2): MAGeCK neg score 4.37e-07
- POLR3H (RNA polymerase III subunit H): MAGeCK neg score 4.66e-07
- TAF10 (TATA-box binding protein associated factor 10): MAGeCK neg score 5.65e-07
- MTA2 (metastasis associated 1 family member 2): MAGeCK neg score 1.11e-06
- RAB10 (RAB10, member RAS oncogene family): MAGeCK neg score 1.14e-06
- RIC1 (RIC1 partner of RAB6A GEF complex): MAGeCK neg score 1.32e-06
- HYOU1 (hypoxia up-regulated 1): MAGeCK neg score 2.08e-06
- EXOC2 (exocyst complex component 2): MAGeCK neg score 2.14e-06
- DHRSX (dehydrogenase/reductase X-linked): MAGeCK neg score 2.17e-06
- MPDU1 (mannose-P-dolichol utilization defect 1): MAGeCK neg score 2.96e-06
- MGAT1 (alpha-1,3-mannosyl-glycoprotein 2-beta-N-acetylglucosaminyltransferase): MAGeCK neg score 3.19e-06
- GPN2 (GPN-loop GTPase 2): MAGeCK neg score 3.34e-06
- HNRNPU (heterogeneous nuclear ribonucleoprotein U): MAGeCK neg score 4.37e-06
- PFDN2 (prefoldin subunit 2): MAGeCK neg score 7.67e-06
- WDR82 (WD repeat domain 82): MAGeCK neg score 1.04e-05
- CFAP298 (cilia and flagella associated protein 298): MAGeCK neg score 1.15e-05
- USO1 (USO1 vesicle transport factor): MAGeCK neg score 1.18e-05
- CEBPA (CCAAT enhancer binding protein alpha): MAGeCK neg score 1.25e-05
- STT3A (STT3 oligosaccharyltransferase complex catalytic subunit A): MAGeCK neg score 1.31e-05
- DPAGT1 (dolichyl-phosphate N-acetylglucosaminephosphotransferase 1): MAGeCK neg score 1.4e-05
- GPN3 (GPN-loop GTPase 3): MAGeCK neg score 1.54e-05
- CCT6A (chaperonin containing TCP1 subunit 6A): MAGeCK neg score 1.74e-05
- UXT (ubiquitously expressed prefoldin like chaperone): MAGeCK neg score 1.97e-05
- SYS1 (SYS1 golgi trafficking protein): MAGeCK neg score 2.17e-05
- PIAS1 (protein inhibitor of activated STAT 1): MAGeCK neg score 2.22e-05
- EXOC3 (exocyst complex component 3): MAGeCK neg score 2.35e-05
- SUMO2 (small ubiquitin like modifier 2): MAGeCK neg score 3.25e-05
- PPIL2 (peptidylprolyl isomerase like 2): MAGeCK neg score 3.31e-05
- SRCAP (Snf2 related CREBBP activator protein): MAGeCK neg score 3.86e-05
- STAG2 (STAG2 cohesin complex component): MAGeCK neg score 4.51e-05
- TRIAP1 (TP53 regulated inhibitor of apoptosis 1): MAGeCK neg score 4.88e-05
- CABIN1 (calcineurin binding protein 1): MAGeCK neg score 6.21e-05
- GET1 (guided entry of tail-anchored proteins factor 1): MAGeCK neg score 6.26e-05
- HAVCR1 (hepatitis A virus cellular receptor 1): MAGeCK neg score 8.7e-05
- SKIC8 (SKI8 subunit of superkiller complex): MAGeCK neg score 8.82e-05
- ERCC3 (ERCC excision repair 3, TFIIH core complex helicase subunit): MAGeCK neg score 9.77e-05
- MED26 (mediator complex subunit 26): MAGeCK neg score 0.000101
- MED20 (mediator complex subunit 20): MAGeCK neg score 0.000101
- GAGE12B (G antigen 12B): MAGeCK neg score 0.000103
- GTF2H3 (general transcription factor IIH subunit 3): MAGeCK neg score 0.000128
- GTF2A2 (general transcription factor IIA subunit 2): MAGeCK neg score 0.000138
- CHAF1B (chromatin assembly factor 1 subunit B): MAGeCK neg score 0.000151
- CTNNBIP1 (catenin beta interacting protein 1): MAGeCK neg score 0.000166
- SETD1A (SET domain containing 1A, histone lysine methyltransferase): MAGeCK neg score 0.000175
- UBA2 (ubiquitin like modifier activating enzyme 2): MAGeCK neg score 0.000182
- ATP13A1 (ATPase 13A1): MAGeCK neg score 0.000191
- EXOC1 (exocyst complex component 1): MAGeCK neg score 0.000198
- PTAR1 (protein prenyltransferase alpha subunit repeat containing 1): MAGeCK neg score 0.000199
- NMT1 (N-myristoyltransferase 1): MAGeCK neg score 0.000201
- VPS29 (VPS29 retromer complex component): MAGeCK neg score 0.000208
- EXOC7 (exocyst complex component 7): MAGeCK neg score 0.000234
- WDR7 (WD repeat domain 7): MAGeCK neg score 0.000237
- VPS72 (vacuolar protein sorting 72 homolog): MAGeCK neg score 0.000242
- ACTR3 (actin related protein 3): MAGeCK neg score 0.000245
- TMEM165 (transmembrane protein 165): MAGeCK neg score 0.000249
- DDX27 (DEAD-box helicase 27): MAGeCK neg score 0.00025
- USP9X (ubiquitin specific peptidase 9 X-linked): MAGeCK neg score 0.000269
- SLC35F5 (solute carrier family 35 member F5): MAGeCK neg score 0.835
- ARPC5L (actin related protein 2/3 complex subunit 5 like): MAGeCK neg score 0.882
- B4GALT2 (beta-1,4-galactosyltransferase 2): MAGeCK neg score 0.913
- RETREG3 (reticulophagy regulator family member 3): MAGeCK neg score 0.97
- H2BC7 (H2B clustered histone 7): MAGeCK neg score 0.979
- NXF5 (nuclear RNA export factor 5): MAGeCK neg score 0.988
- ABCG5 (ATP binding cassette subfamily G member 5): MAGeCK neg score 0.99
- IBA57 (iron-sulfur cluster assembly factor IBA57): MAGeCK neg score 0.994
- EPHA2 (EPH receptor A2): MAGeCK neg score 0.994
- KDM3B (lysine demethylase 3B): MAGeCK neg score 0.997
- CAB39 (calcium binding protein 39): MAGeCK neg score 0.997
- GPAT4 (glycerol-3-phosphate acyltransferase 4): MAGeCK neg score 0.998
- RALGAPB (Ral GTPase activating protein non-catalytic subunit beta): MAGeCK neg score 0.998
- LRRC8A (leucine rich repeat containing 8 VRAC subunit A): MAGeCK neg score 0.999
- SUSD5 (sushi domain containing 5): MAGeCK neg score 0.999
- CAPZA1 (capping actin protein of muscle Z-line subunit alpha 1): MAGeCK neg score 0.999
- STK40 (serine/threonine kinase 40): MAGeCK neg score 0.999
- SQLE (squalene epoxidase): MAGeCK neg score 1
- RDH14 (retinol dehydrogenase 14): MAGeCK neg score 1
- EBP (EBP cholestenol delta-isomerase): MAGeCK neg score 1
- PDCD10 (programmed cell death 10): MAGeCK neg score 1
- PDE1A (phosphodiesterase 1A): MAGeCK neg score 1
- EGLN2 (egl-9 family hypoxia inducible factor 2): MAGeCK neg score 1
- CARM1 (coactivator associated arginine methyltransferase 1): MAGeCK neg score 1
- CUL7 (cullin 7): MAGeCK neg score 1
- TGIF1 (TGFB induced factor homeobox 1): MAGeCK neg score 1
- OR52B2 (olfactory receptor family 52 subfamily B member 2): MAGeCK neg score 1
- VHL (von Hippel-Lindau tumor suppressor): MAGeCK neg score 1
- CHP1 (calcineurin like EF-hand protein 1): MAGeCK neg score 1
- PEX6 (peroxisomal biogenesis factor 6): MAGeCK neg score 1
- IRF2BP2 (interferon regulatory factor 2 binding protein 2): MAGeCK neg score 1
- TFRC (transferrin receptor): MAGeCK neg score 1
- MYLIP (myosin regulatory light chain interacting protein): MAGeCK neg score 1
- LSS (lanosterol synthase): MAGeCK neg score 1
